Rendered Resistant Cationic Siramesine GSE130363 1
Homo sapiens, Enrichr library RNAseq Automatic GEO Signatures Human

Study: GSE130363
Set type: genes differentially expressed between conditions of a GEO RNA-seq study

Up-regulated or higher (250):
ABCA4, AC009060.1, AC010980.2, ACE2, ACP7, ADD3, ADIPOR1, ANKRD18EP, ANTXR1, ANXA9, AOC1, APOC1, ASCL5, ASPM, ATP10D, ATP2B4, ATP8A2, BAALC, BAMBI, BCAS1, BEND6, BEX5, BFSP2, BMP8B, BSN,
BTG2, C1QTNF1, CA11, CAB39L, CADPS2, CAMSAP2, CCDC144BP, CCDC169, CCL28, CCR1, CD36, CD44, CDK18, CFH, CGREF1, CHDH, CLCN5, CLEC3A, CMYA5, CNTNAP3, CNTNAP4, CPEB4, CPNE4, CPVL, CRISPLD1,
CRYBG3, CSRP1, CXCR4, CYB5R1, DDX59, DDX60, DDX60L, DENND1B, DGAT2, DHRS2, DIO2, DNAH2, DNAI1, DOCK8, DPYD, DPYSL5, DRD1, DRD2, DTX4, DUSP2, EDA, EHF, ELOVL6, ENTPD1, EOMES,
FABP5, FAM13B, FBXO4, FGF11, FMNL2, FRAS1, FRMD3, G3BP1, GDAP1, GGT1, GHR, GJA3, GLS, GOLT1A, GPM6A, GPNMB, GPR156, GPR37L1, GPR63, GPRIN3, GRIP1, H1-2, H3P6, HOXB6, HRK,
HTR7, IFI44, IFI44L, IGF2BP2, IL27RA, ITPR1, ITPRIP, KCNH5, KCNK12, KCNK3, KCNMB4, KDM5B, KIF14, KIF21B, KLHL12, KRABD3, LAD1, LAMA3, LAMB1, LEMD1, LIN7A, LINS1, LMBRD2, LRRN2, MAP7D3,
MATN2, MBNL3, MCOLN2, MDM4, MERTK, MFAP3L, MFSD6, MGLL, MOB3B, MYC, NAALADL2, NALF2, NAV1, NBPF20, NCAM1, NCR3LG1, NEK9, NHLRC4, NNT, NOG, NRXN3, NUAK2, OXCT1, PAK1, PALM3,
PCOLCE2, PDE5A, PDE7B, PHLDA1, PHLDB2, PIK3C2B, PITPNC1, PLBD1, PLCXD3, PLEKHA6, PLEKHS1, PLXDC2, PLXNA2, PPP1R12B, PPP1R15B, PRKAA1, PRKAR1B, PRKAR2A, PRKCA, PRRG1, PRRT4, PTPRT, RABIF, RAI14, RASL11A,
RBBP5, RFTN1, RGS16, RGS6, RGS8, RHOBTB1, RIMOC1, RIMS2, RNF145, RP11-358L22.2, RP11-480I12.9, SAMD4A, SATB2, SCN4B, SCNN1G, SDC2, SELENOP, SEMA5A, SGPP2, SH3BGRL2, SHISA2, SLC16A7, SLC2A11, SLC30A8, SLC5A8,
SLC7A6, SLU7, SMARCD3, SNRPN, SOCS2, SOX13, SPON1, ST3GAL2, STS, SYNPO2, TACC2, TAF4B, TBX3, TENM4, TESK2, TFPI, THSD1, TLE4, TMC5, TMEM178B, TMEM183A, TMEM267, TMEM81, TMOD2, TMT1A,
TMTC1, TNNI1, TRGC1, TSHZ2, TSPAN6, TXLNB, UBE2T, UGT1A6, UGT8, UNG, UPK3B, VASH1, VAT1L, VTCN1, WLS, WT1, XG, XK, Z95704.3, ZBED6, ZBTB35, ZBTB7C, ZC3H11A, ZNF281, ZNF827

Down-regulated or lower (250):
ADM2, CCSER1, PKIA, BRINP3, IGF2, MMP17, CEMIP2, PXDN, BST2, NR5A2, OTOGL, ABCB6, MNX1, GNAZ, SLC4A10, CLK2, CALCR, CDH18, FSTL3, NME3, ATRNL1, ONECUT1, COL18A1, KCNH2, SNCG,
KNDC1, TES, ZNF532, LMCD1, ENTPD2, LAMC1, SASH1, HMX3, RRAS, CLCN4, ARHGDIG, ROBO2, CASP4, TNS2, UBE2E2, MDGA2, ZBTB7B, LRIG1, EEF1A2, PCDH10, REEP1, RP11-96C23.11, KLHL17, PCDH7, FSTL4,
SLC16A14, REPS2, ANTXR2, ABHD15, FIGN, FBXO27, HDAC9, SIGLEC15, FBXL16, ERBB4, KCNMA1, COL5A1, ANO9, ZNF462, SHISA8, FUT9, PLPP2, COL12A1, RHOBTB2, DKK1, GSN, MAPK13, EPHA2, MDK, LCP1,
VSTM2A, PGR, CAPN1, EFEMP1, RAB32, SEPTIN5, NTN1, PAX9, BMPR1B, VIPR2, HLX, TP53I13, BMPER, TSC22D3, S100A16, SLC12A8, SCUBE2, CAV2, SLC6A14, FLNA, PCBP3, ATP1B1, NECTIN3, COL1A1, PANX2,
AMPH, ITGB4, NELL2, TMSB4X, KLK10, CLIC3, CRLF1, HMCN1, ARID3A, TIPE1, ZG16B, RAB11FIP5, ACOT2, NPAS2, C1QL1, DPP3P2, DLX4, KISS1R, SULF1, DOCK10, SLITRK6, MEIS3, NBL1, NRTN, KCNS3,
CNIH2, ANKRD9, PLAU, NECAB1, TLE1, CACNA1H, DLL1, GP1BB, TFEB, SHE, MAN1A1, PCBD1, PDE6A, MIR1915HG, KLF7, EGFL7, TRIP6, HSPG2, SHC4, MAGED2, PLIN3, PXMP4, HS6ST3, TGFB2, SARDH,
PCDH19, TNFRSF18, CBS, GPR173, CHAC1, KIAA1614, B4GALNT3, KRT80, ICA1, EFS, PRR15, GFRA1, ZSWIM5, CLPSL1, MARK4, DMD, FAM114A1, PTK6, MKX, LTC4S, FAM13C, ARMCX1, TFF3, SMOC2, RDX,
SOX18, SYTL1, SEMA3A, CBFA2T3, SPTSSB, RAB3A, AC245100.1, FGFR3, KCNE4, SLC9D1, TRPV4, SLC26A2, EHD2, ADIRF, SACK1F, DUSP4, COPA, TCEA3, ARSJ, SCN1B, GPX3, SULF2, TM7SF3, HCN3, ERG,
LOXL1, EPS8L2, AMIGO2, ZNF185, TFPI2, PROSER2, KLHL13, IL17RE, NES, STUM, NR2F1, HEY2, TSPAN4, NFATC2, RALGAPA2, SYT12, GPC6, FBLIM1, SMIM10L2A, RCAN3, GRM4, IRF7, IGSF8, IFITM2, BMP7,
MMRN2, PMAIP1, KLF4, PCDH9, LRRC24, FXYD3, BCOR, TNFRSF19, RAB6D, LRP1B, UBQLN4P1, MUC5B, AHRR, KCNF1, SERINC2, UNC5A, IL6R, FDPS, ST6GALNAC2, SPDEF, TOX3, CHST3, SNED1, ASCL1, PIP5KL1
